CPC006 SKMEL1 6H-BRD-K57080016-80.0
Homo sapiens, Enrichr library LINCS L1000 Chem Pert

Set type: genes differentially expressed after treatment with a drug or compound
Resource: https://clue.io/

Up-regulated or higher (55):
ARFIP1 CCDC59 RFC5 TBPL1 NPAS2 ABR JMJD7 GFUS CSHL1 MBTPS1 PARD3 CREBBP DECR2 MEAK7 KRT31 LGALS4 CDT1 MARCKS ITSN2 ABHD5 ATG4A RRN3 ADRA2A CENPE ATP6V1D
FOSL1 CCDC57 ULK2 CD55 ASRGL1 MARS1 ASB4 NRG1 DBP DNASE2 MAGOHB OLFML2B BLOC1S1 TNFRSF11B ZNF132 TAFAZZIN GUF1 C5 CA14 PPBP IFI44L HTT ARHGAP12 HESX1 IER3IP1
CLEC16A DUSP11 DSG2 ABI2 FUBP1

Down-regulated or lower (67):
ABCA3, ACBD3, ADAMTS7, AGL, AIPL1, ALX3, AMACR, ARHGAP25, ATP2B1, ATXN10, ATXN2L, BCAT1, BCLAF1, BHLHE40, CA4, CABIN1, CACNB2, CARMIL1, CCNB1, CD69, CDC14B, CDC40, CDC5L, CENPS, CEP131,
CEP83, CERS4, CLCNKB, CR2, DDX60, DHRS7, DNAJC22, DTNA, EEF1D, EGFR, EHMT1, ENPP1, EPHA3, ERVMER34-1, FAM149B1, FBXO9, FMO2, FXYD5, GATA2, GDPD5, GTF3C2, HDAC6, HLA-DMA, HOXD11, IGFBP6,
KAT7, KHDRBS3, LCOR, LHCGR, LINC01565, NPR2, NTRK2, PLSCR1, PRY, PTPRC, RHOV, RUVBL1, SH3BP5, SMNDC1, TCIM, XPO7, ZNF821
